# LJP006 BT20 24H-JW-7-24-1-3.33

Organism: Homo sapiens
Source: Enrichr library LINCS L1000 Chem Pert
Set type: genes differentially expressed after treatment with a drug or compound
Resource: https://clue.io/

Up-regulated or higher (98):
- AAMDC (adipogenesis associated Mth938 domain containing)
- ABCC3 (ATP binding cassette subfamily C member 3)
- ABHD4 (abhydrolase domain containing 4, N-acyl phospholipase B)
- ALDH3A2 (aldehyde dehydrogenase 3 family member A2)
- ALOX5AP (arachidonate 5-lipoxygenase activating protein)
- ANKRD10 (ankyrin repeat domain 10)
- APOD (apolipoprotein D)
- AZGP1 (alpha-2-glycoprotein 1, zinc-binding)
- BAZ2B (bromodomain adjacent to zinc finger domain 2B)
- BCL6 (BCL6 transcription repressor)
- BHLHE41 (basic helix-loop-helix family member e41)
- CBLB (Cbl proto-oncogene B)
- CCDC28A (coiled-coil domain containing 28A)
- CCNG2 (cyclin G2)
- CD55 (CD55 molecule (Cromer blood group))
- CEACAM6 (CEA cell adhesion molecule 6)
- CHI3L2 (chitinase 3 like 2)
- CHMP1B (charged multivesicular body protein 1B)
- CLU (clusterin)
- CTSF (cathepsin F)
- CYP4B1 (cytochrome P450 family 4 subfamily B member 1)
- CYTH1 (cytohesin 1)
- DEPP1 (DEPP autophagy regulator 1)
- DLK1 (delta like non-canonical Notch ligand 1)
- DNAJB2 (DnaJ heat shock protein family (Hsp40) member B2)
- DPM3 (dolichyl-phosphate mannosyltransferase subunit 3, regulatory)
- EIF1AY (eukaryotic translation initiation factor 1A Y-linked)
- ERBB3 (erb-b2 receptor tyrosine kinase 3)
- FAM117A (family with sequence similarity 117 member A)
- FDFT1 (farnesyl-diphosphate farnesyltransferase 1)
- FOXO4 (forkhead box O4)
- FZD1 (frizzled class receptor 1)
- GABARAPL1 (GABA type A receptor associated protein like 1)
- GCLC (glutamate-cysteine ligase catalytic subunit)
- GDF15 (growth differentiation factor 15)
- GLRX (glutaredoxin)
- GLUL (glutamate-ammonia ligase)
- GOLGB1 (golgin B1)
- GPM6B (glycoprotein M6B)
- GRB7 (growth factor receptor bound protein 7)
- GRN (granulin precursor)
- GSAP (gamma-secretase activating protein)
- H2AC25 (H2A clustered histone 25)
- H2AC6 (H2A clustered histone 6)
- H2BC21 (H2B clustered histone 21)
- HBP1 (HMG-box transcription factor 1)
- HMGCS1 (3-hydroxy-3-methylglutaryl-CoA synthase 1)
- HMOX1 (heme oxygenase 1)
- HSPA1A (heat shock protein family A (Hsp70) member 1A)
- ISCU (iron-sulfur cluster assembly enzyme)
- JMJD1C (jumonji domain containing 1C)
- KDM3A (lysine demethylase 3A)
- KDM5D (lysine demethylase 5D)
- KLHDC2 (kelch domain containing 2)
- LDLR (low density lipoprotein receptor)
- LGALS8 (galectin 8)
- LZTFL1 (leucine zipper transcription factor like 1)
- MARCHF8 (membrane associated ring-CH-type finger 8)
- MVP (major vault protein)
- N4BP2L1 (NEDD4 binding protein 2 like 1)
- NEU1 (neuraminidase 1)
- NOTCH3 (notch receptor 3)
- OGA (O-GlcNAcase)
- ORAI3 (ORAI calcium release-activated calcium modulator 3)
- PBX1 (PBX homeobox 1)
- PBXIP1 (PBX homeobox interacting protein 1)
- PGGHG (protein-glucosylgalactosylhydroxylysine glucosidase)
- PIP (prolactin induced protein)
- PNRC1 (proline rich nuclear receptor coactivator 1)
- PTPN2 (protein tyrosine phosphatase non-receptor type 2)
- RAB31 (RAB31, member RAS oncogene family)
- RASA1 (RAS p21 protein activator 1)
- RBM47 (RNA binding motif protein 47)
- RETREG3 (reticulophagy regulator family member 3)
- RNMT (RNA guanine-7 methyltransferase)
- RPS4Y1 (ribosomal protein S4 Y-linked 1)
- RSRP1 (arginine and serine rich protein 1)
- RTN2 (reticulon 2)
- SAT1 (spermidine/spermine N1-acetyltransferase 1)
- SELENOP (selenoprotein P)
- SEZ6L2 (seizure related 6 homolog like 2)
- SH3YL1 (SH3 and SYLF domain containing 1)
- SMIM7 (small integral membrane protein 7)
- SOS2 (SOS Ras/Rho guanine nucleotide exchange factor 2)
- SQSTM1 (sequestosome 1)
- ST6GAL1 (ST6 beta-galactoside alpha-2,6-sialyltransferase 1)
- TBC1D8 (TBC1 domain family member 8)
- TCN1 (transcobalamin 1)
- TMEM50A (transmembrane protein 50A)
- TPP1 (tripeptidyl peptidase 1)
- TRAPPC6A (trafficking protein particle complex subunit 6A)
- TSC22D3 (TSC22 domain family member 3)
- UGCG (UDP-glucose ceramide glucosyltransferase)
- USP34 (ubiquitin specific peptidase 34)
- VEGFA (vascular endothelial growth factor A)
- WDTC1 (WD and tetratricopeptide repeats 1)
- YIPF3 (Yip1 domain family member 3)
- YPEL5 (yippee like 5)

Down-regulated or lower (97):
PPP1R3C SFN IL1R2 HK2 PPP1R1A SEPTIN11 GFOD1 MRTO4 ENO1 SPRR3 TUBB3 FANCI BNIP3 IL1RN SPINK5 JPT1 PPIF FHL1 SYNCRIP CDC45 AK4 ZWINT PNP MYBL1 MICAL2
CYCS MYBL2 MCM3 ADAMDEC1 FSD1 VIM ANXA1 UCHL5 TLCD3A NOP16 PLA2G7 IFRD2 BZW2 TAGLN SHCBP1 CAVIN1 PLBD1 LAGE3 PSMC3 GINS1 PAICS WNT5A TFRC AMD1 WSB2
TMEM47 CSRP1 S100A2 SPRR1A TCP1 CDC25A RFC5 SRM HSPA8 CA2 RBM3 ACTG2 TPM1 PMP22 MCM10 ZEB1 RRM1 TRIP13 GREM1 GSTM3 TUBB2A MMP12 MRPL12 XIST CCND1
FEN1 MFAP5 FGL2 IGFBP5 KLF4 DHFR PIK3R1 CD36 FABP5 MCM4 CFH PFKP PDLIM3 SLC4A4 F3 SKP2 RANBP1 CDC6 HNRNPAB L1CAM ATF5 RIOX2
